Organism: Homo sapiens
Source: Enrichr library LINCS L1000 Chem Pert
Set type: genes differentially expressed after treatment with a drug or compound
Resource: https://clue.io/

Up-regulated or higher (82):
- CD47 (CD47 molecule)
- ATP2B2 (ATPase plasma membrane Ca2+ transporting 2)
- RGS5 (regulator of G protein signaling 5)
- APOA1 (apolipoprotein A1)
- ITCH (itchy E3 ubiquitin protein ligase)
- C2CD2 (C2 calcium dependent domain containing 2)
- RFPL2 (ret finger protein like 2)
- AP3S2 (adaptor related protein complex 3 subunit sigma 2)
- BTN3A1 (butyrophilin subfamily 3 member A1)
- ATP6V0A2 (ATPase H+ transporting V0 subunit a2)
- SLC3A2 (solute carrier family 3 member 2)
- CREB3L1 (cAMP responsive element binding protein 3 like 1)
- APPBP2 (amyloid beta precursor protein binding protein 2)
- PODXL (podocalyxin like)
- STAT5B (signal transducer and activator of transcription 5B)
- KBTBD11 (kelch repeat and BTB domain containing 11)
- CEBPZ (CCAAT enhancer binding protein zeta)
- NRG1 (neuregulin 1)
- CLDN9 (claudin 9)
- RREB1 (ras responsive element binding protein 1)
- ATG9A (autophagy related 9A)
- REEP4 (receptor accessory protein 4)
- NPEPL1 (aminopeptidase like 1)
- SERPINB13 (serpin family B member 13)
- OGT (O-linked N-acetylglucosamine (GlcNAc) transferase)
- SLC29A1 (solute carrier family 29 member 1 (Augustine blood group))
- GPRASP3 (G protein-coupled receptor associated sorting protein family member 3)
- PLXDC1 (plexin domain containing 1)
- PTN (pleiotrophin)
- CAT (catalase)
- PLEKHH3 (pleckstrin homology, MyTH4 and FERM domain containing H3)
- HAVCR1 (hepatitis A virus cellular receptor 1)
- H2AC8 (H2A clustered histone 8)
- PLXNA1 (plexin A1)
- KCNK10 (potassium two pore domain channel subfamily K member 10)
- RIMS2 (regulating synaptic membrane exocytosis 2)
- CYP2D6 (cytochrome P450 family 2 subfamily D member 6 (gene/pseudogene))
- GUCA2B (guanylate cyclase activator 2B)
- RNASEH2A (ribonuclease H2 subunit A)
- EPHA4 (EPH receptor A4)
- ARHGDIB (Rho GDP dissociation inhibitor beta)
- TIMM17B (translocase of inner mitochondrial membrane 17B)
- SRC (SRC proto-oncogene, non-receptor tyrosine kinase)
- BOP1 (BOP1 ribosomal biogenesis factor)
- HLA-DRA (major histocompatibility complex, class II, DR alpha)
- OXCT1 (3-oxoacid CoA-transferase 1)
- PIK3R3 (phosphoinositide-3-kinase regulatory subunit 3)
- GPATCH3 (G-patch domain containing 3)
- PLSCR2 (phospholipid scramblase 2)
- ARMC8 (armadillo repeat containing 8)
- SOX11 (SRY-box transcription factor 11)
- PPP1R14B (protein phosphatase 1 regulatory inhibitor subunit 14B)
- CDKL5 (cyclin dependent kinase like 5)
- RPA1 (replication protein A1)
- MEAK7 (MTOR associated protein MEAK7)
- EGFR (epidermal growth factor receptor)
- SSTR3 (somatostatin receptor 3)
- CHIC2 (cysteine rich hydrophobic domain 2)
- AMPD2 (adenosine monophosphate deaminase 2)
- CRHR2 (corticotropin releasing hormone receptor 2)
- NPHS1 (NPHS1 adhesion molecule, nephrin)
- EDA2R (ectodysplasin A2 receptor)
- RPL18 (ribosomal protein L18)
- DAXX (death domain associated protein)
- TFDP1 (transcription factor Dp-1)
- PTPN21 (protein tyrosine phosphatase non-receptor type 21)
- SOD2 (superoxide dismutase 2)
- SLC22A1 (solute carrier family 22 member 1)
- CACNA1I (calcium voltage-gated channel subunit alpha1 I)
- SLC38A7 (solute carrier family 38 member 7)
- PKLR (pyruvate kinase L/R)
- PSME2 (proteasome activator subunit 2)
- ASB1 (ankyrin repeat and SOCS box containing 1)
- DTNA (dystrobrevin alpha)
- NQO2 (N-ribosyldihydronicotinamide:quinone dehydrogenase 2)
- PDGFRA (platelet derived growth factor receptor alpha)
- COL5A1 (collagen type V alpha 1 chain)
- ATP5MJ (ATP synthase membrane subunit j)
- HROB (homologous recombination factor with OB-fold)
- AASS (aminoadipate-semialdehyde synthase)
- SKIC2 (SKI2 subunit of superkiller complex)
- SPINK2 (serine peptidase inhibitor Kazal type 2)

Down-regulated or lower (23):
ACSBG1, ADCY2, AGRN, AKTIP, APAF1, APOC4, ARL4A, ASGR2, BAIAP2, BRCA2, BZW1, CACYBP, CAPN10, CEP170, CYP1A1, DNAH3, FEZ2, FRZB, GPR161, HLA-DRA, LRCH1, PROS1, TEX41

Set: CPC019 VCAP 24H-BRD-K30849099-10.0
